# CRCGN009_HEPG2_24H:K20

Organism: Homo sapiens
Source: Harmonizome dataset Carcinogenome Chemical Perturbation Carcinogenicity Signatures
Set type: small molecule perturbation
Association: gene-small molecule perturbation associations by differential expression of gene following small molecule perturbation
Measurement: gene expression by L1000 assay

(2-chloroethyl)trimethylammonium chloride 20.4 um perturbation at 24 h in HEPG2 (Carcinogenome)

Increased expression (40):
ABCC5, ABHD6, LCN2, INPP4B, PLCB3, CXCL2, E2F2, INTS3, HLA-DMA, ATP11B, DCUN1D4, HERC6, HOXA10, CCNF, CASP2, STIMATE, HDGFL3, GFOD1, PFKL, RRAGA, UBE2A, HLA-DRA, MAP7, EVL, IKBKE,
GARRE1, MDM4, DYRK3, DENND2D, PDCD5, NRN1, SMIM40, POLG2, FZD6, NPR1, IKZF1, LAMA5, MTHFSD, PTP4A3, FZD10

Decreased expression (28):
- CDC20 (cell division cycle 20)
- LAP3 (leucine aminopeptidase 3)
- NUP85 (nucleoporin 85)
- SLC5A6 (solute carrier family 5 member 6)
- TLR4 (toll like receptor 4)
- CDKN1B (cyclin dependent kinase inhibitor 1B)
- VAT1 (vesicle amine transport 1)
- PEG10 (paternally expressed 10)
- CD58 (CD58 molecule)
- NCK1 (NCK adaptor protein 1)
- WASHC4 (WASH complex subunit 4)
- PCNA (proliferating cell nuclear antigen)
- RALA (RAS like proto-oncogene A)
- MAPK13 (mitogen-activated protein kinase 13)
- JPT1 (Jupiter microtubule associated homolog 1)
- MTFR1 (mitochondrial fission regulator 1)
- KCTD2 (potassium channel tetramerization domain containing 2)
- MRPL58 (mitochondrial ribosomal protein L58)
- AARSD1 (alanyl-tRNA synthetase domain containing 1)
- NRIP1 (nuclear receptor interacting protein 1)
- SUPV3L1 (Suv3 like RNA helicase)
- MAP4K4 (mitogen-activated protein kinase kinase kinase kinase 4)
- ATP6V1D (ATPase H+ transporting V1 subunit D)
- MYBPC1 (myosin binding protein C1)
- TMEM94 (transmembrane protein 94)
- PECR (peroxisomal trans-2-enoyl-CoA reductase)
- MRPS7 (mitochondrial ribosomal protein S7)
- WBP2 (WW domain binding protein 2)
